Gene list: MCF7 ZM 447439 10UM 24H
Species: Homo sapiens
Database: Enrichr library Sciplex Drug Perturbation Signatures 2025
Set type: genes differentially expressed after treatment with a drug or compound
Resource: https://jaspar.elixir.no/

Up-regulated or higher (500):
HS6ST3, CALCR, CA4, NAV1, BAX, ZNF3, FOXN3, ULK1, GLRX3, SDF4, MAZ, DCDC2, TPM1, UTP18, PAFAH1B1, JPT1, NRCAM, TEAD3, STARD13, SIKE1, JADE3, RTN4RL1, TIMP3, SNX31, DTNBP1,
TMTC2, ZNF804B, LRP1B, PPP2R5E, DPM1, MACROD1, PLXNB2, RPL14, ARIH2, TSPAN13, UBL4A, SLC19A2, RORA, NHSL3, PARD3B, THSD4, TMEM229B, ITPR2, ROBO1, ST3GAL1, LMX1B, OSGIN2, MBTD1, RSRC1, SNX6,
PTPN12, LAMA5, SDC4, GIT2, MAN1A1, ATP9B, LSM4, GOLM2, DCAF4, MPP2, KDM5B, ASTN2, GNAQ, PPDPF, DNAJB6, RBM17, PAWR, SH3BP5, FAM3C, DUSP16, MAPK10, COX7A2, ARHGAP42, BCAM, NR6A1,
DDX42, JMJD1C, CAPZA2, AOPEP, PDIA5, SLC38A2, CYFIP2, STC1, RB1CC1, FOXK2, TPM4, PPP1R13L, COBL, FLNB, FTH1, STARD10, CCNI, RPS15, PDE4C, LPIN1, RUSC2, GNGT1, AKAP9, RAP1B, ARF4,
CD81, NCAM2, AFF1, WWTR1, EEF1A2, NOS1AP, LPGAT1, RGS6, SYTL2, INPP4B, HIVEP3, LMNA, SCD, PSD3, RAB7A, RABGAP1, TFDP2, ITPKC, CROT, DOCK3, LURAP1L, CDK13, PPM1H, MBTPS1, NELFCD,
ARHGAP32, RFX3, TAC4, TIGAR, LPCAT3, MRPL9, ZNF618, BAG1, PALLD, SLC35D2, SCAF1, PLIN3, ZBTB35, MDH2, PODXL, MYL12B, OST4, NR5A2, GREB1, PLP2, KIF2A, KPNA4, DHX8, SIPA1L1, RNASEH2A,
TPGS1, CUX1, SUCO, KRT18, PPFIA1, NR4A2, EEIG1, DNAAF9, RPL12, VPS45, ERG28, SPATS2, GNS, CHEK2, TUBA1C, SLC12A2, CNOT11, CLIP1, ROCK1, TMED10, TNPO3, PHB1, LRRC58, HMGCL, GOLPH3,
BMPR2, SEM1, KIF21A, APP, IER5L, CELF1, ZFYVE16, SGMS1, SCUBE2, OBSL1, LYPD6B, ARL8B, KRT8, GAN, CCSER1, TSC22D2, TMEM120B, TRAFD1, SERINC5, BRWD1, EIF2AK3, ARHGAP24, MYO9A, ARL15, MYO5A,
GNAS, DIAPH2, RRM2B, SMURF2, CDK12, KCTD20, AEBP2, FHIT, MANBA, CABLES1, ITGB5, DCBLD2, ENOSF1, TMED9, RPL35, NPC2, PACS1, BCAP31, PKP4, PREX1, SHISA9, BAZ2B, H3-3B, CLOCK, HSPB1,
RPS20, ERRFI1, CEMIP2, RBM47, ATF7IP2, IDI1, CHPF, VKORC1L1, TBL1XR1, VPS41, NAALADL2, DUSP3, TMPRSS4, WWC1, CHD9, EFNA5, FGF13, IGF2R, FAU, ITFG1, TRIOBP, LGALS3, BASP1, RNF111, SMYD3,
MYL12A, GPX4, ERGIC1, UGP2, FXYD3, BCAS3, LGALS12, SLC24A3, SETD2, PTPRA, TNFRSF10B, ARL6IP5, ADNP, QTMAN, INTS6, NFE2L2, FOSL1, HMG20A, CPA6, EEIG2, RPL38, NCKAP5, ZFYVE1, SPTBN1, UBE2H,
GTF2A1, RANBP17, ZBTB38, UXS1, SPTSSB, SRPK2, UBE2B, MXD1, ASCC3, DOCK6, PLXDC2, HDAC8, PARD6B, PRPF38B, ADAMTS19, NCOA3, MAPK3, PPP1R15B, IRS1, COL4A5, HERC4, RHOBTB3, PPP1R1C, PLIN4, ILRUN,
TUBB4B, EP400, PRMT9, ABHD3, ATG9A, ENTREP1, ST7L, IGFBP4, STK17A, ATP6V1F, ATXN10, DRAM1, MSI2, SUSD6, NDRG3, SLC35F5, TMTC1, DHCR7, PLSCR1, UBE2I, GSN, SLTM, TP53BP1, SREBF1, MAML3,
XIAP, PGR, PRPF6, H4C8, CDK19, PGPEP1, PSMB4, SLC4A10, GNA14, REEP3, WDR59, EPHA6, CCND1, NAA10, HECW2, NECAB1, RAB29, NINL, PDLIM1, NSD2, HNRNPH1, NCK1, KIAA1217, TAOK1, ELOF1,
SPG11, TEX14, CDPF1, ZMYM2, DCTN1, RAB10, RETREG2, GDF15, CMC1, NEDD9, ARHGAP26, DDI2, GRHL2, FRMD3, VMP1, NQO1, PIAS1, ARIH1, BCL2, GNA13, TMEM164, UBA6, FOXP1, ZC3HAV1, RPS21,
ZFR, B3GALNT1, DEPTOR, CD63, DCP1A, USP48, KCMF1, AFF4, SEC24D, SGPP1, ZNF33B, FAM241A, MYH9, CERS6, ARMC9, DCAF6, EPB41L1, SPTAN1, BICDL1, SUPT5H, FUT8, TMEM44, CHD6, RTF1, BCL2L1,
SKAP2, PHPT1, TEX264, MED12, PITPNA, MDK, CERS4, EMCN, SLC25A25, JUND, FOXO3, SYT1, GPC6, PTBP3, SUMF2, FOSB, MLPH, ACADVL, EPS15, RYBP, DDB2, DTNA, RPL31, SQSTM1, LARGE1,
STC2, NUCB2, UGDH, RPS8, DLGAP4, BCAS4, COL9A1, CLASRP, CERS2, FTL, ACKR3, CBL, CBX4, PRKAG1, CTNNA1, RPL39, KLHL13, ACER2, MYOF, KDM6A, PERP, RNF19A, NPNT, EFNB2, GPRC5A,
TENM3, COXFA4, WDR44, MDM2, DAPK3, PPM1D, FBXO34, FBXL17, MMAB, CHD8, DSTN, SHROOM2, H2AJ, SETD7, MALRD1, FBXO22, SACK1H, EIF3E, FAM107B, COX6C, ERBB4, SECISBP2, SLC30A6, UGCG, AKR1B10,
PTGES3, SLC26A2, RNF130, MCU, CENPB, ATOSA, PYGB, GREB1L, CASK, KIF5B, TRIM56, NR4A1, PHLDA3, MPG, MCL1, COX4I1, STK38, NRIP1, SHTN1, JAK2, TRPC4AP, PLEKHA5, RIGI, DNAJC7, EPHX1

Down-regulated or lower (499):
ABCA2, ABCC3, ABHD12, ACACA, ACBD6, ACTN1, ACTR2, ADARB1, ADCY1, ADCY9, ADGRG6, AGAP1, AGR2, AHI1, AKAP1, AKAP11, ANK3, ANLN, ANP32B, AP1G1, APBB2, APPBP2, APRT, ARB2A, ARHGAP35,
ARHGAP5, ARID4B, ARNT2, ARSG, ASAP2, ASH1L, ATAD2, ATP2A2, ATXN7L1, AVL9, AZIN1, BAZ1B, BCLAF1, BIRC6, BLTP2, BMP7, BPTF, BRCA2, BRD2, BRIP1, BSG, BTBD7, C2CD3, CACUL1, CALM1,
CALR, CAMK1D, CANX, CAPZB, CARM1, CASP8AP2, CBX5, CCDC6, CCNY, CCT3, CD24, CDC42BPB, CDT1, CELSR1, CELSR2, CENPP, CEP350, CHD7, CHLSN, CLEC16A, CLTC, COBLL1, COG5, COX8A, CRK,
CTBP2, CTNND2, CTSD, CTTN, CXXC5, CYB561, CYP20A1, DAG1, DARS1, DCAF7, DDX17, DDX5, DDX6, DEK, DHTKD1, DHX9, DIAPH1, DIDO1, DIP2C, DIS3L2, DLG1, DNAJC11, DNAJC5, DNM1L, DPP7,
DSCAM, DSPP, DYNC1H1, ECHDC1, EDF1, EEF1A1, EEF2, EIF4G1, ELAPOR1, ELF2, ELP2, EMB, EMP2, ENO1, EPB41L5, EPCAM, ERBB3, ERBIN, ERC2, ESR1, ESYT1, ESYT2, EVL, EXOC4, EXOC6,
FAF1, FAM222B, FANCA, FANCC, FANCI, FBP1, FBXL20, FDPS, FLNA, FOCAD, FZR1, G3BP1, GALNT6, GAPDH, GATA3, GATAD2A, GDI2, GFOD1, GFPT1, GFRA1, GIGYF2, GLG1, GLYR1, GMCL1, GMDS,
GMPS, GNA12, GNB1, GOLGA4, GPATCH2, GRTP1, GTF2I, GTF2IRD1, H2AZ2, HACD2, HDAC1, HDGFL3, HDLBP, HEATR6, HELLS, HLA-E, HLCS, HMGN1, HNRNPD, HNRNPU, HS3ST3A1, HSP90AA1, HSP90AB1, HSP90B1, HSPA5,
HSPA9, HSPD1, IARS1, IFI6, IGFBP5, ILF3, INSR, INTS8, IQANK1, IQGAP1, ITGB1, ITGB4, KANSL1, KDM3B, KIAA1671, KIF13A, KIF20B, KLHDC10, KMT2A, KNOP1, KPNA6, KPNB1, KYNU, LARP1B, LDLR,
LIMS1, LMBR1, LNPEP, LOC112694756, LRBA, LRIF1, LRIG1, LRPPRC, LRRFIP1, LUC7L, MACF1, MACROH2A1, MAP2K1, MAP3K1, MAP3K20, MAP4, MAP4K4, MAP7, MARK3, MAST2, MAST4, MAVS, MBOAT7, MCM10, MCM4,
MED13L, MEIS2, METTL2A, MGMT, MIS18BP1, MKI67, MLEC, MLLT3, MROH1, MRPL13, MSH2, MSL2, MTDH, MTG2, MTHFD1L, MTPN, MTSS1, MYO1E, NAA25, NALF1, NAP1L1, NAP1L4, NCAPG2, NDC1, NDUFAF2,
NDUFB9, NEBL, NFATC3, NHSL1, NIPBL, NLK, NOC2L, NOP58, NOTCH2, NPLOC4, NR2F2, NRF1, NRP1, NSMCE2, NT5C2, NUCKS1, NUP205, NUP210, ODF2, OGA, ORC4, ORC5, OSBPL10, OSBPL1A, P4HB,
PA2G4, PABPC1, PARD3, PBX1, PBX3, PCBP3, PCNX4, PDIA6, PDS5A, PDS5B, PFDN4, PFKL, PFN1, PIEZO1, PIK3CB, PIP4K2A, PITPNB, PITPNC1, PKM, PKN2, PLCB4, PLEC, PLOD3, PMEPA1, PNISR,
POGZ, POLE2, POLK, POTEF, PPIB, PPP2R5C, PPP6R3, PRKCE, PRKDC, PRPF3, PRPF8, PRR11, PRRC2B, PSMA7, PSMD1, PSMD12, PSMD2, PSMD4, PSMD5, PSMD6, PTGES2, PTPN1, PTPN3, PTRH2, PUM1,
PUM2, PUS7, QSER1, R3HDM2, RAB22A, RALGPS1, RALGPS2, RAPGEF1, RBBP7, RBM15, RBM3, RBM39, RBPJ, RBPMS, RCOR1, RERE, REST, REV1, RFWD3, RMND1, RNASE1, RNF149, RPL15, RPL23A, RPL32,
RPL37A, RPL4, RPL7A, RPL8, RPN1, RPRD1A, RPRD2, RPS12, RPS18, RPS19, RPS2, RPS25, RPS3, RPS5, RPS6, RPS6KB1, RPSA, RPTOR, RSF1, RSL1D1, RTN3, S100A11, SAMD1, SBNO1, SCAF8,
SCARB2, SDK1, SEC61A1, SEL1L, SEMA3C, SENP6, SEPTIN9, SERBP1, SERPINA2, SET, SETD3, SETDB1, SH3D19, SHANK2, SIDT1, SIPA1L3, SKA2, SLC25A2, SLC39A6, SLC7A2, SLCO3A1, SMAP1, SMARCA5, SMC1A, SMC4,
SMURF1, SND1, SNRPB, SPAG9, SPC24, SPECC1, SPICE1, SPIDR, SPINT2, SPOPL, SPPL2A, SPTLC2, SRRM2, STAU1, STK24, SULF2, SUPT16H, SYCP2, SYNE2, SZRD1, TAGLN2, TANC2, TANK, TASOR2, TBC1D16,
TBC1D9, TBL1X, TET2, TFF1, TFRC, TMBIM6, TMEM150C, TMEM214, TMEM245, TMEM65, TMOD3, TNK2, TNKS2, TOPBP1, TP53, TPM3, TPR, TRAM2, TRAP1, TRIM25, TRIM33, TRPS1, TSEN2, TTC3, TTC6,
TTF2, TUBB, TUBD1, TUG1, TXN2, TYW1, UACA, UBA1, UBA2, UBAP2L, UBE2K, UBE2Z, UBE4B, UBR3, UBR5, UBTF, UHRF2, USP15, USP3, USP32, USP34, UTRN, UVRAG, VAPB, VAV2,
VGLL4, VPS13B, VPS72, VRK1, VTI1A, WAPL, WASHC5, WDHD1, WDR26, WWOX, XPO1, XRCC4, XRCC5, XRCC6, YWHAB, ZBTB7A, ZC3H13, ZFHX3, ZMIZ1, ZMYND8, ZNF367, ZNF431, ZNF638, ZRANB3
